Organism: Homo sapiens
Source: Enrichr library LINCS L1000 Chem Pert Consensus Sigs
Set type: genes differentially expressed after treatment with a drug or compound
Resource: https://maayanlab.cloud/sigcom-lincs/#/Download

Up-regulated or higher (245):
POLR3E, EDNRA, CX3CR1, AKR1B10, UGT2B28, PLEKHA5, SDC1, BMP4, PLXNA1, GNAS, EPS8, NDN, TRPM4, NUDT9, ITIH5, PLCXD1, TENT4A, SCUBE2, ADRB2, FANCG, MYBPC1, SCGB2A2, PLLP, FGF4, FOXM1,
DHDDS, PKP2, AKR1C3, FASN, NUP85, UBE2E3, PLAAT3, LYZ, ASPN, GLDC, SFPQ, THY1, NR5A2, CYP4B1, EMCN, NOLC1, SLC38A1, TFPI2, RGCC, ATIC, DUSP6, SERPINF1, MAGEA12, BTG2, CD93,
SORL1, HBB, HPS4, LRP8, OGT, DNAJA3, NID1, RIOX2, NFKB2, KRAS, ADGRG6, CHMP6, FZD10, ADIRF, CYP26B1, SPON2, MOXD1, SSPN, HNRNPD, CCNF, CIAPIN1, ANXA1, SNX13, MME, MMP2,
A2M, KRT8, MAN2C1, MAGEA3, FGFR3, PFKL, CFD, TESK1, FBXL12, AGR2, PCDH17, ERGIC2, COL15A1, MRPS2, CPE, CHST15, COL5A2, CPA3, STEAP1, CD200, ZNF331, SCGB1A1, DDX11, CXCL5, TMEM204,
FBXW7, PTP4A3, ITPKB, NARS2, CNPY2, TSPAN8, CA4, LOXL2, IL1R1, TRIB3, CDH5, KCNJ2, FYB1, POSTN, AOC3, ERG, PNKP, RBM5, SEPHS1, MCM5, UCP2, FANCI, S100P, SMAD1, NEMP1,
PDGFC, FGG, AKR1C1, TSPAN3, HPGD, SCGB2A1, ERAP1, PTPRG, CIAO3, RAB21, PKP4, MFAP3L, BCAT1, COPS7A, CXCL1, PRKCH, AKR1C2, SUPV3L1, ZNF512B, NRN1, SLC26A3, BID, PAK1, CXCL8, ZNF217,
CNPY3, INPP4A, PID1, SCGB1D2, ODC1, HSD17B2, CADPS2, TPBG, EMP2, ASNS, CHAC1, CCL20, RBMS1, GPC3, IKZF1, ABCA8, GJA1, PTPN3, CARD10, SLC38A2, CA2, LPAR1, CXCL2, SERPINA1, FABP4,
CTSE, SFTPB, KLF3, GPX7, MTUS1, C4BPA, CCND2, CXADR, GAREM1, PCM1, MPZL2, IL6, ARNT2, IPO13, ERVMER34-1, FKBP4, ADGRG2, RCAN2, SLC2A10, CXCL3, EGFL6, ALDH5A1, NUAK1, ASPH, PFAS,
TTC31, HSPA8, CDCA4, GALNT6, AMIGO2, LSM5, MYO5C, MDK, ARHGAP32, EPCAM, IRF1, ZHX2, ARG2, CLIC2, CDCA3, FLRT3, RGS5, MBP, SPRY4, ABHD3, ANO1, GREM1, NELL2, NDNF, ADH5,
FGFR1, MSH2, RAG1, CD36, CDC20, SPINK1, TMC5, ALDH1A1, HELLS, DTX4, ITM2A, IMPDH2, TNFRSF21, PAN2, MAGED1, ADGRL4, SPRED2, SPP1, FGFR2, SLC20A1

Down-regulated or lower (246):
ABAT, ABCC5, ABHD4, ACOT9, ADARB1, ADD3, AFF4, AGT, AHCYL1, AIM2, AK1, ALAD, ALDH2, ALDH3A2, ALOX5AP, AMD1, ANXA6, AOPEP, AP1S1, APOBEC3G, APOE, ARHGEF3, ARL8B, ARPC5, ATP6V0E1,
ATP6V1F, AUTS2, BAX, BST2, C1R, CALD1, CAMLG, CCN1, CCN5, CCNB1IP1, CD48, CD58, CD59, CD81, CDC42EP3, CDH2, CDH3, CDKN1C, CDKN2C, CHI3L1, CKB, CLDN4, CLIP3, CLU, COL4A2,
CRYAB, CTSD, CXCL13, CYCS, CYFIP2, CYP1A1, DACH1, DAPK3, DENND5A, DHCR24, DHRS7, DHX40, DLK1, DLST, DNAJB9, DNAJC12, DNAJC6, DSP, DUSP10, E2F2, EBI3, ELOVL5, ENC1, EPHB2, EPS8L2,
ERBB4, EREG, FABP7, FAM162A, FAM3C, FAM8A1, FCGR2B, FTH1, FUCA1, FZD7, GADD45B, GALNT1, GALNT3, GBP1, GBP2, GEM, GLO1, GLS, GLUL, GPR18, GPX3, GRIA2, HMGCS1, HMGN4, HSPB1,
HTATIP2, HTRA1, ID4, IFI30, IFI44L, IFI6, IFITM1, IFITM2, IFITM3, IGFBP4, IGFBP5, IRF8, IRS2, ITGAE, ITGAV, ITGB2, KCNN4, KIF1B, KLHL24, KLK5, KLK6, KLK7, KRT15, KRT16, KRT7,
KRT81, LCN2, LEPR, LGALS1, LTA4H, LXN, MAP7, MARCKSL1, MEIS1, MLF1, MOSPD3, MRPL33, MS4A1, MSMO1, MSRB1, MSRB2, MXI1, MYB, MYL12B, NAMPT, NDRG4, NEU1, NFATC3, NOTCH2, NOX1,
NPC2, NPY, NR1H2, OSBPL9, P2RX5, P4HA1, PALLD, PCP4, PGAM1, PGGHG, PHLDA2, PIK3C2A, PIP5K1A, PMP22, POLR1D, POLR2J, POLR2L, PON2, PPM1D, PROM1, PRUNE2, PSTPIP2, PTGER4, PTP4A1, PTPN2,
QPRT, RAB13, RAB9A, RAC2, RAP1A, RBP1, RHOB, RHOC, RNASE6, RND3, RNF128, RTN3, SAMSN1, SAT1, SCD, SCG2, SCP2, SCPEP1, SERINC1, SERPINB1, SFRP4, SGCB, SIX3, SLC16A4, SLC1A1,
SLC1A3, SLC25A14, SLC27A2, SLC2A5, SLC5A6, SLC67A1, SLC9D1, SMAD5, SNAP25, SNX10, SNX6, SORBS2, SOX10, SOX9, SPAG1, SPEG, SQSTM1, SSBP2, STK26, STK38L, STMN2, TDRD7, TGM2, TLR4, TMEM158,
TMEM59, TMOD1, TNC, TNFRSF12A, TNFSF10, TPD52L1, TPM4, TRAPPC3, TRIM37, TSC22D1, TSPAN4, TUBA4A, UBL3, VAV3, WASHC4, WEE1, ZDHHC11, ZIC1, ZKSCAN1, ZNF277, ZNF652

Gene set: Balaglitazone
